Organism: Homo sapiens
Source: Harmonizome dataset CMAP Signatures of Differentially Expressed Genes for Small Molecules
Set type: small molecule perturbation
Association: gene-small molecule associations by differential expression of gene following small molecule perturbation
Measurement: gene expression by microarray

Increased expression (100):
- ANKLE2 (ankyrin repeat and LEM domain containing 2)
- AP1S1 (adaptor related protein complex 1 subunit sigma 1)
- AVPR1A (arginine vasopressin receptor 1A)
- BARX2 (BARX homeobox 2)
- BAZ2A (bromodomain adjacent to zinc finger domain 2A)
- BCL11A (BCL11 transcription factor A)
- BHMT (betaine--homocysteine S-methyltransferase)
- BMP10 (bone morphogenetic protein 10)
- CASP4 (caspase 4)
- CC2D1A (coiled-coil and C2 domain containing 1A)
- CCRL2 (C-C motif chemokine receptor like 2)
- CD22 (CD22 molecule)
- CDH8 (cadherin 8)
- CFAP410 (cilia and flagella associated protein 410)
- CFAP45 (cilia and flagella associated protein 45)
- CLEC4M (C-type lectin domain family 4 member M)
- CRHR2 (corticotropin releasing hormone receptor 2)
- CXCR6 (C-X-C motif chemokine receptor 6)
- CYP2C9 (cytochrome P450 family 2 subfamily C member 9)
- DCT (dopachrome tautomerase)
- DEFA4 (defensin alpha 4)
- DNAJC4 (DnaJ heat shock protein family (Hsp40) member C4)
- DNASE1 (deoxyribonuclease 1)
- EFCAB6 (EF-hand calcium binding domain 6)
- ELL (elongation factor for RNA polymerase II)
- ERCC2 (ERCC excision repair 2, TFIIH core complex helicase subunit)
- ERG (ETS transcription factor ERG)
- FABP3 (fatty acid binding protein 3)
- FGF4 (fibroblast growth factor 4)
- FMO5 (flavin containing dimethylaniline monoxygenase 5)
- FSHB (follicle stimulating hormone subunit beta)
- FST (follistatin)
- GEMIN8 (gem nuclear organelle associated protein 8)
- GRIK5 (glutamate ionotropic receptor kainate type subunit 5)
- GSN (gelsolin)
- HHLA1 (HHLA1 neighbor of OC90)
- HOXD11 (homeobox D11)
- HROB (homologous recombination factor with OB-fold)
- ICOSLG (inducible T cell costimulator ligand)
- IGHD (immunoglobulin heavy constant delta)
- IL11 (interleukin 11)
- IL17RC (interleukin 17 receptor C)
- KCNMB1 (potassium calcium-activated channel subfamily M regulatory beta subunit 1)
- KDM4B (lysine demethylase 4B)
- KIAA0509
- KREMEN2 (kringle containing transmembrane protein 2)
- LGALS8 (galectin 8)
- LOC51145
- LTC4S (leukotriene C4 synthase)
- MDM4 (MDM4 regulator of p53)
- MIER2 (MIER family member 2)
- MORN1 (MORN repeat containing 1)
- MST1 (macrophage stimulating 1)
- MUC5AC (mucin 5AC, oligomeric mucus/gel-forming)
- MYT1 (myelin transcription factor 1)
- NFATC4 (nuclear factor of activated T cells 4)
- NNAT (neuronatin)
- NPM3 (nucleophosmin/nucleoplasmin 3)
- NR3C2 (nuclear receptor subfamily 3 group C member 2)
- NTF3 (neurotrophin 3)
- NUP214 (nucleoporin 214)
- OBSCN (obscurin, cytoskeletal calmodulin and titin-interacting RhoGEF)
- OMG (oligodendrocyte myelin glycoprotein)
- PARVA (parvin alpha)
- PBX2 (PBX homeobox 2)
- PDE4B (phosphodiesterase 4B)
- PHF20L1 (PHD finger protein 20 like 1)
- PHLDB1 (pleckstrin homology like domain family B member 1)
- PILRA (paired immunoglobin like type 2 receptor alpha)
- PIP5K1A (phosphatidylinositol-4-phosphate 5-kinase type 1 alpha)
- POU3F2 (POU class 3 homeobox 2)
- PTGDS (prostaglandin D2 synthase)
- PVRIG (PVR related immunoglobulin domain containing)
- PYY (peptide YY)
- RAB6B (RAB6B, member RAS oncogene family)
- RAC3 (Rac family small GTPase 3)
- REEP2 (receptor accessory protein 2)
- RGS12 (regulator of G protein signaling 12)
- RORC (RAR related orphan receptor C)
- RPS4Y1 (ribosomal protein S4 Y-linked 1)
- RUNX1 (RUNX family transcription factor 1)
- SIRT5 (sirtuin 5)
- SLC35E2A (solute carrier family 35 member E2A (pseudogene))
- SLC7A8 (solute carrier family 7 member 8)
- SNCAIP (synuclein alpha interacting protein)
- SOAT2 (sterol O-acyltransferase 2)
- SPIB (Spi-B transcription factor)
- SPON1 (spondin 1)
- SPTBN1 (spectrin beta, non-erythrocytic 1)
- STXBP6 (syntaxin binding protein 6)
- SVEP1 (sushi, von Willebrand factor type A, EGF and pentraxin domain containing 1)
- SYDE1 (synapse defective Rho GTPase activating protein 1)
- SYN3 (synapsin III)
- TBX5 (T-box transcription factor 5)
- TBX6 (T-box transcription factor 6)
- TGM4 (transglutaminase 4)
- TM4SF1 (transmembrane 4 L six family member 1)
- TNFRSF11B (TNF receptor superfamily member 11b)
- TNFRSF8 (TNF receptor superfamily member 8)
- WDTC1 (WD and tetratricopeptide repeats 1)

Decreased expression (98):
IFNAR1 MAP3K3 PODNL1 TPCN1 POLH ITGA3 ZNF551 MPHOSPH8 SPRYD7 HERC5 GUSBP3 SLC7A2 RALGPS2 ZNF160 WDR76 PIM2 HTR1E GRTP1 ZNF669 PITPNM1 TIPRL LOC257152 ZNF430 BTF3P12 TDRD1
BAHCC1 TRIM16 RNF126P1 HAUS2 RNF19A MBTD1 RFWD3 ONECUT2 AXIN1 ZNF304 SMG1 NDUFAF7 EIF2S3 SLC17A5 POLM CALML5 POM121 VEGFC SCUBE2 KLHL27 ATAT1 ZNF721 SSR3 CORO7 TAF13
ATP8B1 CDK20 LARP6 C8ORF60 PDE12 SUZ12P1 RHOBTB2 LRRC37A3 PCDHGB5 MAGEA3 NME5 ADM CENPO ERCC4 ZNF652 TEP1 NOS1AP VPS33A ABHD17B C5 CCZ1B CORT LIME1 LOC100287590 ZNF611
CCDC186 XRCC2 SECTM1 SLC16A6 KIAA0319L PIGN GLB1L ZNF639 IFT22 CYP20A1 GINS4 DBF4B GTF2H3 GABRB2 PRRG4 PLEKHF1 XPNPEP3 HP1BP3 TRMT2B MACF1 MBOAT2 DENND4C TGFBR3

Set: diclofenamide-3366
